# Tranilast_A-427

Organism: Homo sapiens
Source: Harmonizome dataset Tahoe Therapeutics Tahoe 100M Perturbation Atlas
Set type: drug perturbation
Association: gene-drug perturbation associations by differential expression of gene following drug perturbation
Measurement: gene expression by RNA-seq

Tranilast perturbation in A-427 cell line (Tahoe Therapeutics)

Increased expression (100):
VIM, HSP90AA1, SERPINB2, GAPDH, HSP90AB1, BIRC3, SMURF2, ACTG1, MMP12, STARD4, SMC4, SEMA3C, ALDH1A1, HSP90B1, RTN4, TXNRD1, HSPD1, MKI67, ANXA1, PTGES3, TOP2A, TUBA1B, KPNB1, IPO7, XPO1,
CENPF, NLGN1, GJA1, ITGB1, TFPI, ECT2, YAP1, RAB7A, RRM2, TMEM41B, CALM2, PABPC1, LRPPRC, DCBLD2, EIF4G1, CLTC, ACTR2, TPM3, ADGRG6, TMEM123, EEF2, LMO7, SCD, BCHE, EDARADD,
HNRNPU, TPX2, SET, POTEF, MYL12B, ATP5F1B, UBC, NCAPD2, CLDN1, SLC38A2, ITGA2, CUBN, TM4SF1, ENO1, AKAP12, SERBP1, TUBA1C, KIF18B, DLC1, CCN2, RASAL2, DST, IL6ST, CBX3, EEF1A1,
CAP1, DDX5, CCT6A, PLK2, CCNL1, VMP1, PHLDA1, PTMS, OLR1, YWHAZ, KPNA4, ATAD2, PRR11, ERO1A, SNCA, SGO2, NUCKS1, DIAPH3, TM9SF3, PRDX1, BIRC2, MIS18BP1, TPI1, H3-3B, USP14

Decreased expression (100):
- AREG (amphiregulin)
- RPS12 (ribosomal protein S12)
- RPS3 (ribosomal protein S3)
- RPL37A (ribosomal protein L37a)
- RPS6 (ribosomal protein S6)
- RPLP2 (ribosomal protein lateral stalk subunit P2)
- RPL36 (ribosomal protein L36)
- RPS19 (ribosomal protein S19)
- ERC1 (ELKS/RAB6-interacting/CAST family member 1)
- RPS23 (ribosomal protein S23)
- RPS8 (ribosomal protein S8)
- ZBTB20 (zinc finger and BTB domain containing 20)
- RPS29 (ribosomal protein S29)
- RPL12 (ribosomal protein L12)
- EHBP1 (EH domain binding protein 1)
- CNRIP1 (cannabinoid receptor interacting protein 1)
- EIF1 (eukaryotic translation initiation factor 1)
- RPL23 (ribosomal protein L23)
- RPL13A (ribosomal protein L13a)
- ZNF638 (zinc finger protein 638)
- HMGA2 (high mobility group AT-hook 2)
- RPS13 (ribosomal protein S13)
- ZSWIM6 (zinc finger SWIM-type containing 6)
- HERC4 (HECT and RLD domain containing E3 ubiquitin protein ligase 4)
- RPL34 (ribosomal protein L34)
- RPS27A (ribosomal protein S27a)
- MBD5 (methyl-CpG binding domain protein 5)
- PCDH7 (protocadherin 7)
- RPL32 (ribosomal protein L32)
- RPL19 (ribosomal protein L19)
- RPL27 (ribosomal protein L27)
- RPL31 (ribosomal protein L31)
- CAMKMT (calmodulin-lysine N-methyltransferase)
- INTS6 (integrator complex subunit 6)
- RPL8 (ribosomal protein L8)
- RPL28 (ribosomal protein L28)
- RPS10 (ribosomal protein S10)
- TBC1D5 (TBC1 domain family member 5)
- RPS27 (ribosomal protein S27)
- EXOC6B (exocyst complex component 6B)
- ZNF292 (zinc finger protein 292)
- RPS21 (ribosomal protein S21)
- RPL9 (ribosomal protein L9)
- FHIT (fragile histidine triad diadenosine triphosphatase)
- NSA2 (NSA2 ribosome biogenesis factor)
- RPL5 (ribosomal protein L5)
- RPL26 (ribosomal protein L26)
- TNRC6B (trinucleotide repeat containing adaptor 6B)
- RPL21 (ribosomal protein L21)
- RACK1 (receptor for activated C kinase 1)
- P4HA1 (prolyl 4-hydroxylase subunit alpha 1)
- GHR (growth hormone receptor)
- RPL38 (ribosomal protein L38)
- GPBP1 (GC-rich promoter binding protein 1)
- EXOC4 (exocyst complex component 4)
- ZCCHC7 (zinc finger CCHC-type containing 7)
- ANKS1B (ankyrin repeat and sterile alpha motif domain containing 1B)
- COG5 (component of oligomeric golgi complex 5)
- CCSER1 (coiled-coil serine rich protein 1)
- SYT1 (synaptotagmin 1)
- RABGAP1L (RAB GTPase activating protein 1 like)
- RPS14 (ribosomal protein S14)
- TBC1D32 (TBC1 domain family member 32)
- SBF2 (SET binding factor 2)
- TRIO (trio Rho guanine nucleotide exchange factor)
- MED13L (mediator complex subunit 13L)
- RYK (receptor like tyrosine kinase)
- BIRC6 (baculoviral IAP repeat containing 6)
- RCC1 (regulator of chromosome condensation 1)
- WSB1 (WD repeat and SOCS box containing 1)
- VPS8 (VPS8 subunit of CORVET complex)
- GPHN (gephyrin)
- KDM5B (lysine demethylase 5B)
- ATP5F1E (ATP synthase F1 subunit epsilon)
- RSL24D1 (ribosomal L24 domain containing 1)
- PPP1R21 (protein phosphatase 1 regulatory subunit 21)
- ANK2 (ankyrin 2)
- ATP5MC2 (ATP synthase membrane subunit c locus 2)
- THSD7A (thrombospondin type 1 domain containing 7A)
- CFDP1 (chromatin remodeling protein CFDP1)
- DIP2B (DIP2 acetate--CoA ligase B (putative))
- CBFA2T2 (CBFA2/RUNX1 partner transcriptional co-repressor 2)
- PTPRZ1 (protein tyrosine phosphatase receptor type Z1)
- PACS1 (phosphofurin acidic cluster sorting protein 1)
- NEBL (nebulette)
- WWOX (WW domain containing oxidoreductase)
- RPL11 (ribosomal protein L11)
- MON2 (MON2 regulator of endosome-to-Golgi trafficking)
- FER (FER tyrosine kinase)
- GOLGA4 (golgin A4)
- RPL35 (ribosomal protein L35)
- PRKN (parkin RBR E3 ubiquitin protein ligase)
- GARS1 (glycyl-tRNA synthetase 1)
- HM13 (histocompatibility minor 13)
- BABAM2 (BRISC and BRCA1 A complex member 2)
- MIPOL1 (mirror-image polydactyly 1)
- REV3L (REV3 like, DNA directed polymerase zeta catalytic subunit)
- PPP1R12B (protein phosphatase 1 regulatory subunit 12B)
- RAD51B (RAD51 paralog B)
- RPS15 (ribosomal protein S15)
